Gene set: Anastrozole-400 mg/kg in CMC-Rat-Liver-1d
Species: Rattus norvegicus
Database: Enrichr library DrugMatrix
Set type: genes differentially expressed in rat or human cells and tissues after a compound
Resource: https://ntp.niehs.nih.gov/drugmatrix/

Up-regulated or higher (298):
Abcb11, Abcc2, Abcc3, Acaa1b, Acta2, Acy1, Adprs, Agt, Ak3, Akr1a1, Akr7a3, Alas1, Alb, Aox1, Ap2m1, Apoa1, Apoe, Arpin, Atp5f1d, Atp5mc1, Atp5mf, Atp5po, Bkgd, Bnip3l, Bola1,
Btf3, C3, Calm2, Cavin3, Cbs, Ccdc47, Ccna2, Cct2, Cd14, Cdk1, Cdkn3, Ces1c, Cltc, Clu, Cops4, Cops9, Coq9, Cox19, Cpn1, Creg1, Cyb5a, Cyp1a2, Cyp2c22, Cyp2c6, Cyp3a18,
Cyp3a23-3a1, Dazap1, Dctpp1, Ddc, Degs1, Dek, Dhrs3, Dnajc3, Dnajc9, Dynll2, Ebp, Ebpl, Eef1g, Eif2s2, Eif3g, Eif4ebp1, Emc10, Ephx1, Erp29, Esd, Etfb, Ethe1, Exosc4, Fabp1, Fabp2,
Fads1, Fam111a, Fdft1, Fermt2, Fkbp11, Ftcd, Fth1, Gadd45a, Gamt, Gars1, Gch1, Gclc, Gclm, Gda, Gdf11, Glrx3, Gna15, Grhpr, Grk5, Gspt1, Gsr, Gsta2, Gstm1, Gstt3, Haus4,
Hikeshi, Hmgb2, Hmgn1, Hspa8, Icam1, Idi1, Ifrd2, Igfbp2, Inmt, Insig2, Irak1, Isyna1, Katnbl1, Kifc1, Klra5, Lactb2, Lamtor1, Lig1, Lrpprc, Mal2, Manba, Manf, Marchf6, Masp2, Mbl1,
Me1, Micos10, Minpp1, Mki67, Mogs, Mrpl14, Mrpl17, Mrpl18, Mrps12, Mrps18b, Mrps35, Mrps5, Mrto4, Msmo1, Mvd, Mvk, Myh9, Nap1l1, Ncaph2, Ncln, Ndufb7, Nherf1, Ninj1, Nit1, Nlgn2,
Nploc4, Npm1, Nqo1, Nr0b2, Nr1h3, Nsdhl, Nubp1, Nupr1, Oas1k, Osbpl9, Osgin1, Oxa1l, P2ry2, P4hb, Pabir1, Pacc1, Paics, Pcbp1, Pdlim1, Pecr, Pfdn1, Pgam1, Pgk1, Pgrmc1, Phlda3,
Pigr, Plbd2, Pmvk, Ppcs, Ppp4r3a, Prc1, Prdx1, Prps1, Psat1, Psma1, Psma2, Psma4, Psma5, Psma6, Psmb2, Psmb3, Psmb4, Psmb7, Psmc1, Psmc2, Psmc4, Psmc5, Psmd12, Psmd13, Psmd2,
Psmd3, Psmd4, Psmd5, Psmd6, Psmd9, Psme4, Psph, Pts, Pttg1ip, Rab5if, Rack1, Rad23b, Ran, Reep6, Retsat, Rex1bd, Rexo2, RGD1561181, RGD1563521, RGD1564906, RGD1565157, Rnf139, Rpl10, Rpl10a, Rpl12,
Rpl23, Rpl29, Rpl32, Rpl35a, Rpl6, Rps10, Rps11, Rps15, Rps3a, Rps5, Rps8, Rpsa, Rrm1, Rrp7a, Samm50, Sar1b, Sars1, Sc5d, Sdf2l1, Sephs2, Serp1, Shmt2, Slc22a1, Slc22a18, Slc25a3,
Slc39a4, Slc3a2, Smad5, Smyd5, Sod1, Spc24, Srm, Srxn1, Stard10, Stbd1, Stmn1, Sult1b1, Sumf2, Taldo1, Timm13, Tmbim6, Tmed9, Tmem135, Tmem14c, Tmem205, Tmem53, Tmem97, Tpsb2, Tpt1, Tsku,
Tspan31, Tuba1b, Tubb4b, Ube2l6, Ubl3, Ubqln1, Ugdh, UGT1A6, Ugt2b15, Upb1, Urah, Use1, Usp14, Vdac2, Vdac3, Vps29, Vtn, Wbp2, Wdr83os, Yars1, Ybx1, Ywhah, Zwint

Down-regulated or lower (302):
Rpl39, Carhsp1, Apoa2, Gbe1, Vegfa, Rab17, Sparc, Nnt, Dpyd, Hnrnpm, Urod, Cd74, Apoc1, Fmo3, Ndufs7, Otc, Hspa5, Dhrs1, Crot, Chchd3, C1qc, Mgat2, Churc1, Mcee, Ugp2,
Yrdc, Ltap1, Pccb, Arhgef19, Ankrd13c, Depp1, HSD3B, Stap2, Zfand6, Acox2, Pck1, G6pc1, Ndufv2, Rida, Apoa5, Arf5, Papss2, Slc34a2, Azgp1, Cxcl12, Cdo1, Ppp1r3c, Sult1a1, C9, Rcl1,
Pnrc1, Decr1, Mtarc1, Maob, Dlc1, Slc25a25, Pfkfb1, Cela1, Ahcy, Slc19a2, C2, Dnase1l3, Serpina3n, A2m, Echs1, Gnmt, Gc, Lypla1, Aif1, Mgat4b, Hadh, Cyp2e1, Rnls, Fndc3a, Usp38,
Serpina3c, Ca3, Cyp4f6, Cyp7a1, Tgoln2, Fabp7, Lcat, Oaf, C1qa, Aldh3a2, Comt, Popdc2, Baat, Avpr1a, Gjb1, Cisd1, Plpp3, Tmed7, Rbis, Srsf5, Kmo, Pnp, Mat2b, Pemt, Ube2b,
Fmo5, Serpina11, Pxmp2, Laptm4b, Gne, Uox, Nit2, Hdip1, Yipf1, Pdia5, Fcf1, Abcc6, Pitpnb, Hrg, Hp, Macrod1, Pdia4, Cfi, Aadac, Ndufa5, Clp1, Cpb2, Nrep, Glod5, Amacr,
Fasn, Gsta3, Aadat, Ndufb11, Serpind1, Cd302, Npc2, Spp2, Tst, Uqcrc2, Pkdcc, C4bpa, Erlin1, Bet1, Enpep, Lipc, Sult2a1, Hao2, Tmem256, Dab2ip, Slc27a2, Msrb1, C13h1orf115, Dgat2, Slc10a1,
Sdhb, Atp5mc3, Ndufb5, Stat2, Acadm, LOC120101643, Zfp36l1, Cstb, Stac3, Cul3, Hacl1, Slc37a4, RT1-Da, Nr1h4, Ndufb8, Cdh1, Mtarc2, Eef1b2, Mrps24, Slc25a30, Selenop, Cyp2a2, Slc40a1, Prdx4, Acsl1,
Rdh7, Rps17, Nipsnap1, Mpc1, Auh, Rarres2, Pfdn5, Mgmt, Kynu, G0s2, Serpina10, Glul, Pah, Hspe1, Pcolce, Rbp1, Map2k5, Fcna, LOC679725, Ccdc126, Scp2, Hsbp1, Acads, Apcs, Tm4sf4,
Rbbp7, Glyatl2, Acadl, Hsd17b2, Pbld1, Cyp51, Adh1c, Ctdsp1, Rnase4, Acsl4, Atp1b1, Nlrp6, Acat1, Dnajc15, Cyp2c11, Cth, Txn1, Babam2, F10, Bckdhb, Cpq, Asgr2, Akr1d1, St3gal6, Plg,
Cp, Srd5a1, Isca2, Sec11a, Acly, Ppa1, Lamp2, Ubl4a, Serping1, Ctsh, Tspan12, Nfe2l2, Serpina3m, Washc3, Akr1c14, Atp5f1a, Kank1, Nudt4, Cib1, Rnaset2, Nipsnap3a, Mrpl15, Hacd2, Sec23b, Dpys,
Tnfrsf9, Ldha, Tram1, Acad8, Sult1e1, Fgb, SULT1C1, Fetub, Mgst1, Itih3, Ldhal1, Hsd17b6, Clpx, Ccl6, Sert1, Khk, Rab29, Txnip, Abca8a, Gmfg, Alcam, Fmo1, Wfdc2, Rab38, Rnf128,
Bri3, Tmem176a, Prodh2, Slco2b1, Banf1, Prkd3, Dio1, Fahd2a, Cdc50a, Naxd, Selenof, Swi5, Eef2, Gtf2h5, Tsc22d1, Gk, Itih4, C4bpb, Pon1, Tyrobp, Dnpep, Ang, Gusb, Lman1, Gabarap,
Fads2, Tacr1
